Gene set: LJP006 BT20 24H-GSK-2126458-0.37
Species: Homo sapiens
Database: Enrichr library LINCS L1000 Chem Pert
Set type: genes differentially expressed after treatment with a drug or compound
Resource: https://clue.io/

Up-regulated or higher (136):
RBM47, CPD, LINC00342, SEMA4C, GRAMD1C, RBP1, HLA-E, LRP10, VWA5A, TXNIP, ANK3, MT1H, PIK3IP1, SMPDL3A, GABARAPL1, NOS3, KDM3A, H2BC5, TIMP3, BTG1, HBP1, ZNF91, RALGDS, CRBN, SYF2,
AUH, SERPINB9, CXADR, PRSS8, CYTH1, STON1, LXN, SCGB1D2, HCLS1, PNRC1, H2AC25, H1-2, CALCOCO1, CD46, PMEL, MXI1, CHN2, AAMDC, SELENOP, N4BP2L1, GBP2, CCNG2, TAX1BP1, AZGP1, CDKN1C,
PGGHG, CFB, GDPD5, MTSS1, DDX3Y, CAMLG, NEU1, MT1HL1, TPP1, PDGFD, WASHC4, INSR, TNFSF10, ANKRD36B, NUPR1, MYLIP, TRAK2, OGA, RSRP1, SH3BGRL, TSC22D3, CHI3L1, ARHGEF12, ARMCX1, VAV3,
H1-0, MTUS1, LAMP2, SNHG32, DEPP1, H2AC6, PLAAT4, HSD17B11, KCNJ8, MYO1D, FAXDC2, ERBB3, CAST, GPR137B, SOX4, GULP1, ATG14, GADD45B, TMSB15A, PBXIP1, PLEKHA5, ARL6IP5, HDAC5, GAB2, RTN2,
EFNA1, FAM8A1, WDTC1, CCDC28A, AKAP9, PILRB, ERBB4, SCNN1A, FOXN3, RAB17, LOC220594, PLSCR4, LGALS8, INPP4B, RPS4Y1, GCC2, TMT1A, TANK, SOS2, KLHDC2, GLUL, CP, HNMT, AKAP8L, ABHD4,
HECA, CLEC2B, ECHDC2, KLHL24, STAT6, YPEL5, PDZK1IP1, MVP, FOXO4, ANKRD10, H2BC21

Down-regulated or lower (119):
- AK4 (adenylate kinase 4)
- AMD1 (adenosylmethionine decarboxylase 1)
- ATP1B1 (ATPase Na+/K+ transporting subunit beta 1)
- BNIP3 (BCL2 interacting protein 3)
- C1QBP (complement C1q binding protein)
- CALU (calumenin)
- CAVIN1 (caveolae associated protein 1)
- CCND1 (cyclin D1)
- CCNE2 (cyclin E2)
- CD24 (CD24 molecule)
- CDC6 (cell division cycle 6)
- CDK4 (cyclin dependent kinase 4)
- CENPU (centromere protein U)
- CKLF (chemokine like factor)
- COTL1 (coactosin like F-actin binding protein 1)
- CRLF1 (cytokine receptor like factor 1)
- CSE1L (chromosome segregation 1 like)
- CTPS1 (CTP synthase 1)
- CXCL5 (C-X-C motif chemokine ligand 5)
- CYCS (cytochrome c, somatic)
- DKC1 (dyskerin pseudouridine synthase 1)
- DSCC1 (DNA replication and sister chromatid cohesion 1)
- DTL (denticleless E3 ubiquitin protein ligase adapter)
- EIF1AX (eukaryotic translation initiation factor 1A X-linked)
- ENO1 (enolase 1)
- FEN1 (flap structure-specific endonuclease 1)
- FLNA (filamin A)
- FOSL1 (FOS like 1, AP-1 transcription factor subunit)
- GINS1 (GINS complex subunit 1)
- GINS2 (GINS complex subunit 2)
- GLIPR1 (GLI pathogenesis related 1)
- GPI (glucose-6-phosphate isomerase)
- GREM1 (gremlin 1, DAN family BMP antagonist)
- HBB (hemoglobin subunit beta)
- HELLS (helicase, lymphoid specific)
- HPRT1 (hypoxanthine phosphoribosyltransferase 1)
- HSP90AA1 (heat shock protein 90 alpha family class A member 1)
- HSPA8 (heat shock protein family A (Hsp70) member 8)
- HSPD1 (heat shock protein family D (Hsp60) member 1)
- HSPH1 (heat shock protein family H (Hsp110) member 1)
- IARS2 (isoleucyl-tRNA synthetase 2, mitochondrial)
- ICMT (isoprenylcysteine carboxyl methyltransferase)
- ID1 (inhibitor of DNA binding 1)
- IGHD (immunoglobulin heavy constant delta)
- IGKC (immunoglobulin kappa constant)
- IRAK1 (interleukin 1 receptor associated kinase 1)
- JCHAIN (joining chain of multimeric IgA and IgM)
- KLF4 (KLF transcription factor 4)
- LAGE3 (L antigen family member 3)
- LAPTM4B (lysosomal protein transmembrane 4 beta)
- LGR5 (leucine rich repeat containing G protein-coupled receptor 5)
- LRRC59 (leucine rich repeat containing 59)
- MAK16 (MAK16 homolog)
- MCM10 (minichromosome maintenance 10 replication initiation factor)
- MCM2 (minichromosome maintenance complex component 2)
- MCM3 (minichromosome maintenance complex component 3)
- MCM4 (minichromosome maintenance complex component 4)
- MCM6 (minichromosome maintenance complex component 6)
- MICAL2 (microtubule associated monooxygenase, calponin and LIM domain containing 2)
- MMP12 (matrix metallopeptidase 12)
- MRPL12 (mitochondrial ribosomal protein L12)
- MRTO4 (MRT4 homolog, ribosome maturation factor)
- MTCH2 (mitochondrial carrier 2)
- MYBL1 (MYB proto-oncogene like 1)
- MYBL2 (MYB proto-oncogene like 2)
- NME1 (NME/NM23 nucleoside diphosphate kinase 1)
- NOP56 (NOP56 ribonucleoprotein)
- NTRK2 (neurotrophic receptor tyrosine kinase 2)
- ODC1 (ornithine decarboxylase 1)
- PAICS (phosphoribosylaminoimidazole carboxylase and phosphoribosylaminoimidazolesuccinocarboxamide synthase)
- PARP2 (poly(ADP-ribose) polymerase 2)
- PFKP (phosphofructokinase, platelet)
- PGC (progastricsin)
- PHLDA1 (pleckstrin homology like domain family A member 1)
- PNP (purine nucleoside phosphorylase)
- PPARG (peroxisome proliferator activated receptor gamma)
- PPIF (peptidylprolyl isomerase F)
- PPP3CA (protein phosphatase 3 catalytic subunit alpha)
- PRDX4 (peroxiredoxin 4)
- PRKDC (protein kinase, DNA-activated, catalytic subunit)
- PSMD14 (proteasome 26S subunit, non-ATPase 14)
- PSMG1 (proteasome assembly chaperone 1)
- PYCR1 (pyrroline-5-carboxylate reductase 1)
- RANBP1 (RAN binding protein 1)
- RFC3 (replication factor C subunit 3)
- RFC4 (replication factor C subunit 4)
- RFC5 (replication factor C subunit 5)
- RRM2 (ribonucleotide reductase regulatory subunit M2)
- RRS1 (regulator of ribosome synthesis 1)
- RUVBL1 (RuvB like AAA ATPase 1)
- S100A2 (S100 calcium binding protein A2)
- S100P (S100 calcium binding protein P)
- SDF2L1 (stromal cell derived factor 2 like 1)
- SERPINA1 (serpin family A member 1)
- SERPINE2 (serpin family E member 2)
- SFN (stratifin)
- SLC26A2 (solute carrier family 26 member 2)
- SLIRP (SRA stem-loop interacting RNA binding protein)
- SQLE (squalene epoxidase)
- SRM (spermidine synthase)
- SRPRB (SRP receptor subunit beta)
- STRA13
- TARP (TCR gamma alternate reading frame protein)
- TCL1A (TCL1 family AKT coactivator A)
- TFDP1 (transcription factor Dp-1)
- TFRC (transferrin receptor)
- TIPIN (TIMELESS interacting protein)
- TLCD3A (TLC domain containing 3A)
- TMEM47 (transmembrane protein 47)
- TPM1 (tropomyosin 1)
- TRIP13 (thyroid hormone receptor interactor 13)
- TUBG1 (tubulin gamma 1)
- TYMS (thymidylate synthetase)
- UNG (uracil DNA glycosylase)
- VRK1 (VRK serine/threonine kinase 1)
- WSB2 (WD repeat and SOCS box containing 2)
- XIST (X inactive specific transcript)
- YWHAE (tyrosine 3-monooxygenase/tryptophan 5-monooxygenase activation protein epsilon)
- ZWINT (ZW10 interacting kinetochore protein)
